# LJP009 MCF7 24H-GSK1059615-10

Organism: Homo sapiens
Source: Enrichr library LINCS L1000 Chem Pert
Set type: genes differentially expressed after treatment with a drug or compound
Resource: https://clue.io/

Up-regulated or higher (56):
- ACSL1 (acyl-CoA synthetase long chain family member 1)
- AKAP8L (A-kinase anchoring protein 8 like)
- ALDH1A1 (aldehyde dehydrogenase 1 family member A1)
- APOD (apolipoprotein D)
- ARL4A (ARF like GTPase 4A)
- BAG2 (BAG cochaperone 2)
- CAPN2 (calpain 2)
- CAV1 (caveolin 1)
- CAV2 (caveolin 2)
- CCN2 (cellular communication network factor 2)
- CD9 (CD9 molecule)
- CDKN1A (cyclin dependent kinase inhibitor 1A)
- CLU (clusterin)
- COCH (cochlin)
- CRYBG1 (crystallin beta-gamma domain containing 1)
- CTSC (cathepsin C)
- CTSL (cathepsin L)
- CTSZ (cathepsin Z)
- CUX2 (cut like homeobox 2)
- CXCL1 (C-X-C motif chemokine ligand 1)
- DSC2 (desmocollin 2)
- FHL1 (four and a half LIM domains 1)
- FLNA (filamin A)
- FOSL1 (FOS like 1, AP-1 transcription factor subunit)
- GPM6A (glycoprotein M6A)
- H2AC6 (H2A clustered histone 6)
- KCNMB1 (potassium calcium-activated channel subfamily M regulatory beta subunit 1)
- KLK2 (kallikrein related peptidase 2)
- KLK3 (kallikrein related peptidase 3)
- KYNU (kynureninase)
- MT1E (metallothionein 1E)
- MT1G (metallothionein 1G)
- MT1H (metallothionein 1H)
- MT1HL1 (metallothionein 1H like 1)
- MT1X (metallothionein 1X)
- MT2A (metallothionein 2A)
- MTA1 (metastasis associated 1)
- MYH11 (myosin heavy chain 11)
- NACC2 (NACC family member 2)
- PALLD (palladin, cytoskeletal associated protein)
- PCDH9 (protocadherin 9)
- PDLIM7 (PDZ and LIM domain 7)
- PDZK1IP1 (PDZK1 interacting protein 1)
- PHLDA2 (pleckstrin homology like domain family A member 2)
- PRR7 (proline rich 7, synaptic)
- RARRES1 (retinoic acid receptor responder 1)
- RHOB (ras homolog family member B)
- RPS6KA1 (ribosomal protein S6 kinase A1)
- SDC3 (syndecan 3)
- SORBS1 (sorbin and SH3 domain containing 1)
- SOX9 (SRY-box transcription factor 9)
- TARP (TCR gamma alternate reading frame protein)
- TMEM158 (transmembrane protein 158)
- TPM1 (tropomyosin 1)
- TRIM2 (tripartite motif containing 2)
- WFDC1 (WAP four-disulfide core domain 1)

Down-regulated or lower (73):
TSPAN6, GINS1, MSLN, MELK, C3, AQP1, TFF3, SKP1, LPAR1, IFI44L, FGG, TMEM230, CXCL12, TOP2A, EAPP, HEBP1, C1S, NRN1, PRKD3, PPP1R3C, CD34, MYBL1, MUC16, TSPAN13, IGL,
PDLIM1, GPNMB, CFB, XBP1, CHEK2, MAFB, PVALB, DEPTOR, UGCG, GATA3, INSIG1, KRT19, CDK1, TIMP3, CDCA4, ADD3, SLC19A2, UBE2C, EIF1AX, COL1A2, FIS1, AKR1C3, CPNE3, RNASE4, CCNF,
VCAM1, MXRA5, PACSIN3, TFF1, GAS7, SPINK1, VGLL4, GATM, RETREG1, HILPDA, SPTSSA, HSPA1A, IDI1, THBS2, SHC1, DTL, SNRPB, NET1, ESR1, IGFBP5, SELENOP, OLFML2A, MSMO1
